# BRD-A19248578_L5288-1MG_A375_6.0_h_10.0_um

Organism: Homo sapiens
Source: Harmonizome dataset LINCS L1000 CMAP Signatures of Differentially Expressed Genes for Small Molecules
Set type: small molecule perturbation
Association: gene-small molecule associations by differential expression of gene following small molecule perturbation
Measurement: gene expression by L1000 assay

Increased expression (19):
- 1060P11.3
- POR (cytochrome p450 oxidoreductase)
- PALLD (palladin, cytoskeletal associated protein)
- SEPTIN6 (septin 6)
- NPC1 (NPC intracellular cholesterol transporter 1)
- WIPI1 (WD repeat domain, phosphoinositide interacting 1)
- IGL (immunoglobulin lambda locus)
- PTN (pleiotrophin)
- PDGFRA (platelet derived growth factor receptor alpha)
- STX1A (syntaxin 1A)
- CCNG2 (cyclin G2)
- CTSA (cathepsin A)
- FOXG1 (forkhead box G1)
- EPHX1 (epoxide hydrolase 1)
- PBXIP1 (PBX homeobox interacting protein 1)
- TIAM1 (TIAM Rac1 associated GEF 1)
- FOXO4 (forkhead box O4)
- EEIG1 (estrogen-induced osteoclastogenesis regulator 1)
- MMP1 (matrix metallopeptidase 1)

Decreased expression (19):
- ATF1 (activating transcription factor 1)
- BDH1 (3-hydroxybutyrate dehydrogenase 1)
- CCND1 (cyclin D1)
- DKK1 (dickkopf Wnt signaling pathway inhibitor 1)
- EXOSC4 (exosome component 4)
- FHL2 (four and a half LIM domains 2)
- FOSL1 (FOS like 1, AP-1 transcription factor subunit)
- GSAP (gamma-secretase activating protein)
- HMGA2 (high mobility group AT-hook 2)
- LCMT2 (leucine carboxyl methyltransferase 2)
- MOK (MOK protein kinase)
- MYC (MYC proto-oncogene, bHLH transcription factor)
- NETO2 (neuropilin and tolloid like 2)
- NME4 (NME/NM23 nucleoside diphosphate kinase 4)
- POLE2 (DNA polymerase epsilon 2, accessory subunit)
- PRSS23 (serine protease 23)
- SNRPE (small nuclear ribonucleoprotein polypeptide E)
- THY1 (Thy-1 cell surface antigen)
- TLCD3A (TLC domain containing 3A)
